Silenced gene: NUDT16
Species: Homo sapiens
Database: CM4AI KOLF21J CRISPRi Gene Perturbation Atlas, Harmonizome

Up-regulated genes (235):
ABCA4 ABHD15 ACER1 ADAM20 ADAM29 ADAMTSL2 ADGRE3 ADTRP AGPS ALDH3A1 ALDH3B2 ALPG ANGPTL8 ANKHD1 AOC1 AOC2 ASB9 ASPA AWAT2 B3GALNT2 BARX2 BCLAF3 BMP8B C1QB C1QL4
C3orf22 C5AR2 C5orf58 C6orf58 CACNA1E CACNG3 CATSPER2 CBLIF CBX5 CD8A CDC26 CEACAM7 CELA2A CEP85 CFAP20 CFAP45 CFB CFH CHRNB3 CHRNG CIB3 CLCA4 CLEC14A CLNK CMKLR2
CORO6 COX7A1 CUTC CX3CL1 CXCL2 CXCR2 CXCR6 CXXC4 DDX3X DDX54 DIP2A DSG3 DSPP DUSP8 EPHB3 F2RL2 F7 FAM167B FAM81A FAM90A1 FBXW4 FGD4 FGF4 FMO2 FNDC9
FZD1 GARIN6 GATAD1 GCOM1 GH1 GLO1 GMFG GOLGA8N GP1BB GPR62 H2AC11 HBG2 HEPHL1 HIGD2B HLF HNF4A HORMAD2 HPGDS HSD17B1 HTRA4 IFT43 INPPL1 INTS11 IRF4 IRS4
ITK KCNA2 KCNA6 KCND3 KCNK4 KCNRG KDM6A KLHL31 KRTCAP2 LAMP5 LCN12 LHX4 LINGO1 LOC102724877 LRIT3 LRRC72 LRRK2 LTB4R2 LYL1 MAB21L1 MAB21L2 MAGEA2B MALSU1 MAML3 MAPK11
MARCOL MMP12 MMP2 MYH3 MYL4 MYOM3 NBPF15 NCOA2 NKPD1 NLRP6 NPIPA8 NPIPB8 NPR3 NUCKS1 NYAP2 OR10R2 OR51T1 OR56A4 PCCA PCDHA7 PCDHA8 PCDHB6 PCDHGB3 PCDHGB4 PDC
PEBP4 PFDN4 PHF23 PHF24 PLD4 PNMA8C POFUT3 PPIL4 PRH2 PRSS21 PRSS36 PTPRQ QRFP RBSN RGS8 RIIAD1 RIPK3 RNF10 RNF224 ROBO4 RPL10 RPL7L1 RSPO2 S100A1 S100Z
SAA4 SCGB3A1 SCPPPQ1 SEL1L3 SEMA3B SEPTIN12 SERPINI2 SFRP2 SGPP2 SHD SHISA8 SKI SKOR2 SLC12A3 SLC17A8 SLC23A3 SLC2A2 SORBS3 SPATA6L SPATA9 SPDYE8 SPI1 SSTR1 ST6GALNAC2 ST8SIA4
STAP1 SYNJ2BP TAF5L TAF7L TAS1R2 TAS2R19 TAS2R50 TCF21 TEKT1 TEX19 TJAP1 TLR1 TM4SF20 TMCO6 TMEM178A TMEM209 TRIM66 TRPC7 UAP1 UGT1A9 UQCRB UTS2B VCX XKR3 XPNPEP2
XPO5 ZC2HC1B ZCCHC12 ZFYVE19 ZNF18 ZNF467 ZNF597 ZNF738 ZNF98 ZXDC
